Organism: Homo sapiens
Source: Enrichr library LINCS L1000 Chem Pert Consensus Sigs
Set type: genes differentially expressed after treatment with a drug or compound
Resource: https://maayanlab.cloud/sigcom-lincs/#/Download

Up-regulated or higher (243):
ABCC4, ADAMDEC1, ADSL, AGPAT5, AGR2, AHCY, AMIGO2, APOA2, ASPH, ATAD2, ATP5MG, ATP5PB, AURKA, AURKB, BAD, BAG2, BOP1, BUB1, CA2, CADM1, CANX, CARMIL1, CCNA2, CCNB1, CCNE2,
CCT4, CDC42, CDC45, CDC6, CDCA3, CDKN2C, CFH, CHN1, CITED2, CKB, CKS1B, COL15A1, COL1A2, COL6A1, COL6A3, COPS4, CPD, CPE, CST3, CXCL10, CXCL11, CXCL13, CXCL9, DBF4, DCBLD2,
DDOST, DDX10, DKC1, DLD, DNAJA3, DRG1, DUSP2, EDNRA, EEF1E1, EGR2, EGR3, EIF3B, EIF5, EIF5A, ENO1, ENPP1, ENPP2, EPCAM, EPHA4, EPHB2, EPS8, ESRP1, EXOSC4, FASTKD3, FKBP5,
G3BP1, GABRE, GBP1, GINS1, GJA1, GLRX2, GNA11, GPC3, GPX3, GREB1, GTSE1, HAT1, HEY1, HIC2, HNMT, HPGD, HPRT1, HSP90AA1, HSP90B1, HSPA14, HSPA1A, HSPA8, HSPD1, ID1, IDO1,
IL13RA2, ILF2, IPO5, ISG15, ITM2A, KIF20A, KLK2, LAPTM4B, LGR4, LOXL2, LRIG1, LSM5, LUM, MAD2L1, MAN2A1, MAP4K3, MAPKAPK5, MCM10, MCM2, MCM5, MLPH, MMP9, MPHOSPH8, MPPED2, MPZL2,
MRPL12, MRPL15, MRPL20, MRPS12, MRTO4, MSH2, MSMB, MYBPC1, MYO5C, NAAA, NAXD, NCAPD2, NCAPD3, NDP, NDUFAB1, NDUFS1, NOP2, NOP56, NR4A2, NRP1, NXT1, ODC1, P4HB, PAGE4, PAICS,
PAK1IP1, PDCD11, PDE3B, PDGFC, PDGFRA, PDPK1, PDSS1, PDZRN3, PELO, PFDN4, PGK1, PHB2, PI4KA, PLAT, PLK1, PLOD2, PNN, PNO1, POLA2, POLR3K, POSTN, PRMT1, PSMA2, PSMD14, PSRC1,
PTGER3, PTGES3, PWP1, RAB4A, RAD54B, RANBP1, RCN2, RGS1, RHOBTB3, RIN2, RIOX2, RPL10, RPN2, RPS5, RRM2, RRP12, SDC2, SDF2L1, SEMA3C, SERPINA1, SERPINF1, SLC26A2, SMAD1, SMYD2, SNAP29,
SNRNP25, SNRPB, SNRPG, SOCS5, SPARCL1, SPC25, SPDL1, SPON1, SRM, SRP72, SRPRB, SRSF1, SRSF7, SSR1, STAT1, STEAP1, STXBP6, SUCLG1, TBX3, TESC, TFDP1, TIMM9, TIMP3, TMEM14B, TMEM158,
TMEM50B, TNC, TOX3, TRAPPC4, TSPAN4, TXNDC9, UBE2C, UBE2E3, UCHL5, UGP2, UQCRFS1, VBP1, WDR12, XRCC6, ZBTB18, ZEB1, ZNF239, ZWINT

Down-regulated or lower (249):
ABHD4, ABLIM1, ADD3, AGTR1, AHNAK2, ALCAM, ALDH3B1, ANXA4, APOD, APOLD1, AQP3, ARHGEF10, ASS1, ATF3, BBOX1, BCL3, BEX1, BGN, BLNK, BLVRB, BPGM, BTG2, CA12, CASP10, CAST,
CCN2, CD55, CD9, CDK14, CDKN1A, CDKN1B, CEACAM5, CES2, CFD, CHAC1, CHST15, CLCA2, CLCN3, CLIC3, CLTB, CNOT4, CRABP2, CRCT1, CRYBG1, CSRP1, CSRP2, CSTA, CTNND1, CTSD, CX3CR1,
CXADR, CXCL1, CXCL12, CXCL14, CXCL8, CYP1A1, CYP1B1, CYP27B1, CYP51A1, DAAM1, DDB2, DDIT4, DHCR24, DIPK1A, DNAJB2, DNAJC6, DRAM1, DSC3, DSG3, DSP, DUSP3, ECM1, EDN1, EFNA1, ELF3,
EMP1, ERBB2, ERG28, F2RL1, FABP4, FABP7, FAR2, FDPS, FEZ1, FGFBP1, FSTL1, FXYD5, GABRP, GADD45A, GAS6, GNG12, GNLY, GOLGA8H, GPRC5A, GRN, GSTA1, GSTA4, GSTK1, GSTP1, HECA,
HMGCS1, HMOX1, HOPX, HSPB1, HTRA1, IFI27, IFITM2, IFITM3, IL1A, IL1B, IL1RN, INHBA, IRF6, ITGB4, JUND, JUP, KLF6, KLK10, KLK11, KLK5, KLRK1, KRT1, KRT13, KRT14, KRT15,
KRT16, KRT17, KRT5, KRT6A, KRT6B, LAMA3, LAMP3, LCN2, LGALS4, LIPG, LPIN1, LRP10, LRRC32, LY6D, LYPD3, MAP1LC3B, MICAL1, MMP10, MMP7, MSMO1, MVP, MYO6, NAMPT, NDRG1, NEFM,
NEK9, NIPSNAP1, NPC2, NPTX2, OPTN, ORAI3, OSBPL3, PALLD, PCK2, PDCD4, PDZK1IP1, PELI1, PERP, PI3, PIM1, PKP1, PNMA2, PPL, PPP2R2B, PRAF2, PROM1, PRUNE2, PTPRK, PXDC1, PXDN,
PYCARD, RAB11FIP1, RABAC1, RCAN1, RELB, RETREG1, RGS4, RGS5, RHOB, RPS6KA2, RRAGC, S100A10, S100A11, S100A14, S100A7, S100A8, S100A9, SAV1, SCD, SCG5, SCGB2A2, SCPEP1, SDC1, SEL1L3, SERPINB1,
SERPINB2, SERPINB5, SFN, SIRPA, SLC2A6, SLC47A1, SLC7A1, SLC7A11, SLPI, SNCA, SORBS2, SPINK1, SPOCK2, SPRR1A, SPRR1B, SPRR2B, SPRR3, SQSTM1, STK38, SV2C, SWAP70, TACSTD2, TAX1BP3, TES, TGFA,
TGM1, TMEM140, TMEM176A, TMEM45A, TNFRSF10B, TP53I3, TPP1, TRIM16, TRIM2, TRIM29, TSC22D3, TSPO, TXNIP, UBE2L6, UGCG, VAT1, VNN1, VPS4B, WDTC1, XYLT1, YPEL5, ZBED2, ZMAT3, ZYX

Gene list: Estradiol-Cypionate
